Organism: Homo sapiens
Source: Enrichr library LINCS L1000 Chem Pert
Set type: genes differentially expressed after treatment with a drug or compound
Resource: https://clue.io/

Up-regulated or higher (42):
SQLE, HMOX1, FOLR1, LBP, HSPA1A, ASS1, INSIG1, SQSTM1, FADS2, MSMO1, NPR3, BACE2, DNAJB1, NBL1, TYRP1, ID3, SERPINA3, CA12, HMG20B, IDH2, FADS1, CLDN3, ME1, VAV3, SCD,
ID2, ASCL1, CDK19, FGG, CHI3L2, CLGN, QPRT, ABHD6, HSPA6, HMGCS1, CCNF, ADGRG2, KIF14, EIF1AY, GATA3, PLA2G2A, TFAP2B

Down-regulated or lower (104):
ABL1 ACSL5 ADAM19 ADGRF5 ADORA2B ADRB2 AKAP12 ALDH1A1 ALDH1A3 AMIGO2 ANO1 APOLD1 AQP1 AREG ARL4C ASPH ASPN AXL CAPN2 CCN2 CDC42BPA CDC42EP3 CHST15 CLC COL15A1
CST1 CST3 CSTA DDIT4 DKK3 DMD DMTF1 DUSP6 EGR1 EGR2 EGR3 EIF5A ELK3 EMP1 ENPP2 EPS8 EREG F3 FEZ1 FILIP1L FOSL1 FYN G0S2 GOLGA8A HBB
HBEGF HEY1 HLA-DMB HMGA2 HOXA5 HOXB6 IER3 IL1B IRS1 JAG1 KCTD12 KLF9 MAT2A MICAL2 MYC NEDD9 NFE2L3 NID1 NRN1 NT5E P2RY14 PDGFA PDP1 PHLDA1 PHLDA2
PLAT PLN PTGS2 RAB31 RGS5 RPIA RTN1 S100A9 S100P SEMA3C SLC20A1 SLC6A14 SNAI2 SNAP25 SOX9 SPARCL1 SPRED2 SPRY1 SPRY2 SPRY4 ST3GAL5 TCN1 TGFB1 TGFBR2 THBS1
TIPARP WLS XIST ZEB1

Gene list: LJP005 MCF10A 3H-pelitinib-10
